Gene set: Comprehensive Profiles Hepatocellular Carcinoma GSE105130 1
Species: Homo sapiens
Database: Enrichr library RNAseq Automatic GEO Signatures Human
Study: GSE105130
Set type: genes differentially expressed between conditions of a GEO RNA-seq study

Up-regulated or higher (250):
ABCF2, ACACA, ACLY, ACTL6A, AGPAT1, AKR1C3, ALG6, ALMS1, ANAPC7, ANKRD52, ANLN, ANO10, AP3B1, AP5Z1, APLN, ARFGEF2, ASF1B, ASPM, ATP6V1C1, ATXN7L3, AURKB, AVL9, BIRC5, BOLA2, BOLA2B,
BUB1, BUB1B, C17orf58, C5orf34, CANT1, CAP2, CASC3, CCDC97, CCNB2, CCNF, CCT3, CCT6A, CDC20, CDC25C, CDC45, CDC6, CDCA2, CDCA5, CDCA8, CDK1, CDKN3, CDT1, CENPA, CENPE, CENPF,
CENPI, CENPL, CENPW, CEP55, CKAP2, CKAP2L, CLN3, CNIH4, COMMD2, CPSF3, CSTF2, CTSA, DARS2, DDOST, DDX39A, DEPDC1, DHX57, DIAPH3, DLGAP5, DNAAF5, DNAJB11, DPH2, DSN1, DTL, DVL3,
E2F7, E2F8, EBF2, ECT2, EFTUD2, EHMT2, EIF3B, ELOVL1, EME1, ENAH, ENTREP3, EPRS1, ERCC6L, EXO1, EZH2, FAAP24, FBXL18, FBXO43, FEN1, FLVCR1, FNBP1L, GBA1, GINS1, GPRIN1, GTSE1,
HCFC1, HEATR1, HGS, HJURP, HLTF, HMGXB3, HMMR, HROB, ILF2, INCENP, IP6K1, IPO9, IQGAP3, IRAK1, ITGA6, ITGB1BP1, ITGB3BP, KIF11, KIF14, KIF18A, KIF18B, KIF20A, KIF4A, KIFC1, KLHL12,
LRRC14, MCM3, MCM4, MCM7, MCRS1, MED24, MELK, MSH2, MSTO1, MTBP, NABP2, NCAPG, NCAPG2, NCAPH, NDC80, NEK2, NELFE, NEU1, NKIRAS2, NME1, NPLOC4, NRAS, NSF, NSL1, NUF2,
NUP133, NUP155, NUSAP1, NVL, PARP1, PARPBP, PBK, PIGC, PIGT, PKMYT1, PLOD3, POLR1A, PRC1, PRIM2, PRKDC, PSMD2, PSMD4, PSME3, PTTG1, PYGO2, R3HDM1, RACGAP1, RAD54L, RBM12B, RECQL4,
RFC3, RFX5, RNASEH2A, RPTOR, RRM2, RUMY2, RUMY3, RUMY4, SAC3D1, SACK1D, SAE1, SANBR, SASS6, SCAMP3, SETDB1, SGO2, SHCBP1, SKA3, SLC25A39, SLC26A2, SLC26A6, SLC38A12, SMC2, SMC4, SMG5,
SMG7, SNRPE, SPATS2, SPC24, SPC25, SPDL1, SPTAN1, SQLE, STIL, STMN1, SUCO, SUZ12, TAF6, TARBP1, TBC1D31, TBCE, TDRKH, TEDC2, TK1, TLCD1, TMEM101, TMEM209, TMEM38B, TMEM9, TOP2A,
TPR, TPX2, TRAIP, TRIP13, TROAP, TTF2, TTK, TTL, TUBA1B, TUBG1, UBAP2L, UBE2C, UBE2T, UBQLN4, UHRF1, UXS1, VMA12, VPS72, WASHC2C, WASHC5, XPO5, XRCC1, ZBED8, ZFP69B, ZNF318

Down-regulated or lower (250):
PLPP4, LTK, HHIP, CYP2B6, PROM1, LRRN3, PDGFRA, NCAM1, CYP26A1, PDZD4, KDM8, RNF125, NAT2, GDF2, ANGPTL6, ALDH2, BMP10, CIDEB, CNDP1, TCIM, SPATA18, CLDN10, CHRM2, CBFA2T3, CLTRN,
FRMD4B, TNXB, GCDH, DCN, JDP2, SLITRK6, CCL14, LRAT, DACH1, PHACTR3, SAMD11, RCL1, TFPI2, LRRC4C, MRO, HGF, ETFDH, NGFR, PTGR3, MFAP4, ESR1, ATP13A4, OIT3, HMGCL, ATP10B,
RNF150, TTC36, FAM163B, FILIP1L, INS-IGF2, CPEB3, SRSF5, NDEL1, EHD3, GABARAPL1, LRRN1, SHPK, BCO2, CDH19, CHIC2, C1QTNF1, MT1F, CD207, CALN1, SPART, RBMS3, RNF152, GPM6A, CLRN3, ADRA2B,
FCN3, MT1G, ANTXR2, CAMK4, CLEC12A, CYP39A1, LILRB5, MYO10, NAPSB, MYOM2, NAAA, ZGPAT, KCNJ16, PER1, LYVE1, PLAC8, CETP, ITGA9, NXF3, MT1JP, CCDC3, CCL21, SLC38A2, LRRC55, C14orf180,
CXCL12, PDZRN4, TMEM26, RSPO3, TMEM132E, RNF122, SHBG, ADGRG7, PITPNM3, EDNRB, DCUN1D3, CDC37L1, EPB41L4A, ADGRB3, GADD45B, ACADS, ST6GAL2, HOGA1, EFNB3, LRRC4, BMP5, CYP1A2, SFRP5, LIFR, SULF2,
ECHS1, N4BP2L1, SYT9, CLEC1B, CFP, GGT5, TMEM200C, ARHGAP10, AADAT, PRSS22, RCAN1, SLC28A3, IVD, GRHL2, CCL23, ACKR5, CXCL14, KAZN, HAND2, CD244, ZFP1, PNPLA7, IL18R1, FOS, ECM1,
RDH5, CSRNP1, MS4A6A, NPY1R, COL25A1, ANKRD55, VTCN1, PTN, HGFAC, ANGPTL1, PLSCR4, FCN2, CD5L, IRF8, COLEC10, IGLON5, CLEC4M, PTH1R, LHX2, COL6A6, SMUG1P1, GNA14, PDE7B, ITLN1, CCBE1,
ALKAL2, STAB2, PLGLA, ADAMTS13, GLP2R, TACSTD2, NMRK1, CXCL2, ACADVL, RIPOR3, C1RL, OLFML3, MAT1A, TIMD4, DNASE1L3, VPS37B, ATF3, DSE, SFRP1, CLEC4G, PDGFC, SVEP1, AXL, ST8SIA6, PLCXD3,
PAMR1, FEZ1, BMPER, CHST4, SSC5D, GBA3, SCARA5, SRPX, RMDN2, RAB25, MARCO, STEAP4, HAMP, FAM180A, IGFBP3, SIGIRR, TCF21, ABCA9, ZFP36, INMT, RND3, ANXA3, P2RY12, NDST3, CLIC6,
DIRAS3, SELP, C7, KIF19, NOAZFP, LCAT, P3H2, RASGEF1B, NTF3, ADAMTS1, HMGCLL1, NPY5R, KCNK17, CYS1, IGLV7-43, ATOH8, TBXA2R, PDE2A, VIPR1, MT1M, IDO2, IGFALS, CRHBP, SLC5A1, FOSB
